# CPC006 SKMEL1 6H-salermide-120.0

Organism: Homo sapiens
Source: Enrichr library LINCS L1000 Chem Pert
Set type: genes differentially expressed after treatment with a drug or compound
Resource: https://clue.io/

Up-regulated or higher (80):
- ABCA5 (ATP binding cassette subfamily A member 5)
- ADH5 (alcohol dehydrogenase 5 (class III), chi polypeptide)
- ARHGAP33 (Rho GTPase activating protein 33)
- ARHGAP35 (Rho GTPase activating protein 35)
- ASRGL1 (asparaginase and isoaspartyl peptidase 1)
- ATP2B3 (ATPase plasma membrane Ca2+ transporting 3)
- ATP6V0E1 (ATPase H+ transporting V0 subunit e1)
- BATF (basic leucine zipper ATF-like transcription factor)
- BCLAF1 (BCL2 associated transcription factor 1)
- BMP3 (bone morphogenetic protein 3)
- C11orf71 (chromosome 11 open reading frame 71)
- CACNG5 (calcium voltage-gated channel auxiliary subunit gamma 5)
- CARMIL1 (capping protein regulator and myosin 1 linker 1)
- CCDC59 (coiled-coil domain containing 59)
- CCDC91 (coiled-coil domain containing 91)
- CCL25 (C-C motif chemokine ligand 25)
- CD44 (CD44 molecule (IN blood group))
- CDH2 (cadherin 2)
- CDH3 (cadherin 3)
- CEP85 (centrosomal protein 85)
- CHD8 (chromodomain helicase DNA binding protein 8)
- CNOT8 (CCR4-NOT transcription complex subunit 8)
- COIL (coilin)
- COL10A1 (collagen type X alpha 1 chain)
- COPZ2 (coat protein complex I subunit zeta 2)
- CPNE6 (copine 6)
- DBH (dopamine beta-hydroxylase)
- DICER1 (dicer 1, ribonuclease III)
- DLEC1 (DLEC1 cilia and flagella associated protein)
- DPF2 (double PHD fingers 2)
- DSG2 (desmoglein 2)
- DTNA (dystrobrevin alpha)
- EN1 (engrailed homeobox 1)
- EP400 (E1A binding protein p400)
- FBXL12 (F-box and leucine rich repeat protein 12)
- GAPDH (glyceraldehyde-3-phosphate dehydrogenase)
- GREM2 (gremlin 2, DAN family BMP antagonist)
- HAVCR1 (hepatitis A virus cellular receptor 1)
- HNF4G (hepatocyte nuclear factor 4 gamma)
- HSP90B1 (heat shock protein 90 beta family member 1)
- HSPH1 (heat shock protein family H (Hsp110) member 1)
- IL22RA1 (interleukin 22 receptor subunit alpha 1)
- ITGA4 (integrin subunit alpha 4)
- LAP3 (leucine aminopeptidase 3)
- LOXL3 (lysyl oxidase like 3)
- MAMLD1 (mastermind like domain containing 1)
- MELK (maternal embryonic leucine zipper kinase)
- MNAT1 (MNAT1 component of CDK activating kinase)
- NPAS2 (neuronal PAS domain protein 2)
- NPHS1 (NPHS1 adhesion molecule, nephrin)
- NPHS2 (NPHS2 stomatin family member, podocin)
- NPM1 (nucleophosmin 1)
- NPM3 (nucleophosmin/nucleoplasmin 3)
- NRF1 (nuclear respiratory factor 1)
- NRG1 (neuregulin 1)
- POLR1HASP (POLR1H antisense, pseudogene)
- PRCP (prolylcarboxypeptidase)
- RBM15B (RNA binding motif protein 15B)
- SMNDC1 (survival motor neuron domain containing 1)
- STAMBP (STAM binding protein)
- TAF6 (TATA-box binding protein associated factor 6)
- TAX1BP1 (Tax1 binding protein 1)
- TBC1D31 (TBC1 domain family member 31)
- TM9SF1 (transmembrane 9 superfamily member 1)
- UTP14A (UTP14A small subunit processome component)
- ZNF586 (zinc finger protein 586)
- ZNF783 (zinc finger protein 783)
- ZNF79 (zinc finger protein 79)
- ZNF839 (zinc finger protein 839)
- ZNF84 (zinc finger protein 84)
- ZNF93 (zinc finger protein 93)
- ZNHIT1 (zinc finger HIT-type containing 1)
- ZNHIT2 (zinc finger HIT-type containing 2)
- ZNHIT6 (zinc finger HIT-type containing 6)
- ZNRF4 (zinc and ring finger 4)
- ZP2 (zona pellucida glycoprotein 2)
- ZPBP (zona pellucida binding protein)
- ZRSR2 (zinc finger CCCH-type, RNA binding motif and serine/arginine rich 2)
- ZSCAN12 (zinc finger and SCAN domain containing 12)
- ZYX (zyxin)

Down-regulated or lower (58):
- STX1A (syntaxin 1A)
- MAPKBP1 (mitogen-activated protein kinase binding protein 1)
- CDC14A (cell division cycle 14A)
- COG7 (component of oligomeric golgi complex 7)
- AAK1 (AP2 associated kinase 1)
- PRPF18 (pre-mRNA processing factor 18)
- ALDOA (aldolase, fructose-bisphosphate A)
- FCER2 (Fc epsilon receptor II)
- CHL1 (cell adhesion molecule L1 like)
- CHN2 (chimerin 2)
- ADAM28 (ADAM metallopeptidase domain 28)
- IDUA (alpha-L-iduronidase)
- L1CAM (L1 cell adhesion molecule)
- CLEC1B (C-type lectin domain family 1 member B)
- IGF2R (insulin like growth factor 2 receptor)
- CRTAP (cartilage associated protein)
- CUL9 (cullin 9)
- CYP3A43 (cytochrome P450 family 3 subfamily A member 43)
- AGPAT1 (1-acylglycerol-3-phosphate O-acyltransferase 1)
- TLR4 (toll like receptor 4)
- NALF2 (NALCN channel auxiliary factor 2)
- CASP1 (caspase 1)
- H2BC8 (H2B clustered histone 8)
- CENPS (centromere protein S)
- YWHAE (tyrosine 3-monooxygenase/tryptophan 5-monooxygenase activation protein epsilon)
- DNAH3 (dynein axonemal heavy chain 3)
- C6orf62 (chromosome 6 open reading frame 62)
- AHCYL2 (adenosylhomocysteinase like 2)
- INPP1 (inositol polyphosphate-1-phosphatase)
- ELK4 (ETS transcription factor ELK4)
- COPS7B (COP9 signalosome subunit 7B)
- OGT (O-linked N-acetylglucosamine (GlcNAc) transferase)
- NRP1 (neuropilin 1)
- UGDH (UDP-glucose 6-dehydrogenase)
- NR2E3 (nuclear receptor subfamily 2 group E member 3)
- BCL6 (BCL6 transcription repressor)
- XPNPEP2 (X-prolyl aminopeptidase 2)
- RRAGA (Ras related GTP binding A)
- SINHCAF (SIN3-HDAC complex associated factor)
- ARHGEF6 (Rac/Cdc42 guanine nucleotide exchange factor 6)
- GDPD5 (glycerophosphodiester phosphodiesterase domain containing 5)
- ABI2 (abl interactor 2)
- APPBP2 (amyloid beta precursor protein binding protein 2)
- RECK (reversion inducing cysteine rich protein with kazal motifs)
- XK (X-linked Kx blood group antigen, Kell and VPS13A binding protein)
- DNTTIP2 (deoxynucleotidyltransferase terminal interacting protein 2)
- ALX3 (ALX homeobox 3)
- ACOX3 (acyl-CoA oxidase 3, pristanoyl)
- PTPRC (protein tyrosine phosphatase receptor type C)
- CARD10 (caspase recruitment domain family member 10)
- PRODH (proline dehydrogenase 1)
- COPB2 (coat protein complex I subunit beta 2)
- FZR1 (fizzy and cell division cycle 20 related 1)
- ADM (adrenomedullin)
- ATP6V0C (ATPase H+ transporting V0 subunit c)
- DBI (diazepam binding inhibitor, acyl-CoA binding protein)
- VCAN (versican)
- CAPRIN2 (caprin family member 2)
